# CPC006 PC3 24H-purmorphamine-44.4

Organism: Homo sapiens
Source: Enrichr library LINCS L1000 Chem Pert
Set type: genes differentially expressed after treatment with a drug or compound
Resource: https://clue.io/

Up-regulated or higher (40):
- ATF1 (activating transcription factor 1)
- AFF1 (ALF transcription elongation factor 1)
- FMO2 (flavin containing dimethylaniline monoxygenase 2)
- CCND2 (cyclin D2)
- CCR9 (C-C motif chemokine receptor 9)
- CRYGC (crystallin gamma C)
- TNFAIP8 (TNF alpha induced protein 8)
- PLCE1 (phospholipase C epsilon 1)
- EMC7 (ER membrane protein complex subunit 7)
- ENTREP3 (endosomal transmembrane epsin interactor 3)
- CRY2 (cryptochrome circadian regulator 2)
- TANC2 (tetratricopeptide repeat, ankyrin repeat and coiled-coil containing 2)
- ADH5 (alcohol dehydrogenase 5 (class III), chi polypeptide)
- TBC1D1 (TBC1 domain family member 1)
- TALDO1 (transaldolase 1)
- CRYGB (crystallin gamma B)
- NOS3 (nitric oxide synthase 3)
- PHKB (phosphorylase kinase regulatory subunit beta)
- ATP11A (ATPase phospholipid transporting 11A)
- SMYD3 (SET and MYND domain containing 3)
- JPT2 (Jupiter microtubule associated homolog 2)
- CCND1 (cyclin D1)
- CAPRIN1 (cell cycle associated protein 1)
- CPD (carboxypeptidase D)
- C5 (complement C5)
- HNRNPH3 (heterogeneous nuclear ribonucleoprotein H3)
- BEX4 (brain expressed X-linked 4)
- CEBPD (CCAAT enhancer binding protein delta)
- LONP2 (lon peptidase 2, peroxisomal)
- AMDHD2 (amidohydrolase domain containing 2)
- CEP76 (centrosomal protein 76)
- GRIK1 (glutamate ionotropic receptor kainate type subunit 1)
- DUSP22 (dual specificity phosphatase 22)
- KIF18B (kinesin family member 18B)
- ATXN10 (ataxin 10)
- PPP1R14B (protein phosphatase 1 regulatory inhibitor subunit 14B)
- BFSP1 (beaded filament structural protein 1)
- CARMIL1 (capping protein regulator and myosin 1 linker 1)
- ADAM28 (ADAM metallopeptidase domain 28)
- MLEC (malectin)

Down-regulated or lower (15):
- ABL1 (ABL proto-oncogene 1, non-receptor tyrosine kinase)
- AMZ2 (archaelysin family metallopeptidase 2)
- ARL6IP4 (ARF like GTPase 6 interacting protein 4)
- ATP6V0E1 (ATPase H+ transporting V0 subunit e1)
- C2 (complement C2)
- CALML4 (calmodulin like 4)
- CPNE6 (copine 6)
- CPOX (coproporphyrinogen oxidase)
- FPGS (folylpolyglutamate synthase)
- GDPD5 (glycerophosphodiester phosphodiesterase domain containing 5)
- GNRHR (gonadotropin releasing hormone receptor)
- HSD17B12 (hydroxysteroid 17-beta dehydrogenase 12)
- ID4 (inhibitor of DNA binding 4)
- NOP14-AS1 (NOP14 antisense RNA 1)
- PAFAH1B3 (platelet activating factor acetylhydrolase 1b catalytic subunit 3)
